Organism: Homo sapiens
Source: Enrichr library L1000 Kinase and GPCR Perturbations
Set type: genes differentially expressed after knockdown, knockout, mutation or overexpression of the named gene
Resource: https://clue.io/

Up-regulated or higher (300):
TOX4, KLHDC2, SPRED2, CD19, LOC100131298, MTNR1B, MAU2, PSAP, FCF1, MCF2L2, ASB8, CD58, TEX14, KCNJ8, FCAR, DUSP21, PDPR, IKZF4, HHIPL2, SLC6A7, CYP2D6, BBLN, PLA2G2A, MMP25, GPR85,
WNT8B, DKFZP434C153, CCNF, LOC100130331, SLC6A11, CFAP410, SRGAP3, GFRA2, NKX3-1, CRBN, AGPAT4, CACNA1G, PMS2P4, SLC1A3, KCNS1, HRK, NPM1, CRYGD, OR1A2, EXOC7, FKBP1A, TRAF3IP2, PHAF1, CNR2, LMAN1L,
FAM204A, HTR1B, GRIN2A, ESPN, MED31, NXPH4, PLCH1, GALR2, FAM135A, SH2D3C, BBS9, FHL5, ST6GALNAC2, DRICH1, MTSS1, SOX21, FUT8, RAD52, RSF1, EFNA5, BACE2, LOC100093698, TBXA2R, BRME1, ABCA2,
RPH3A, KDM8, MC2R, MAPK4, KALRN, HOXA6, EPB41L4A, LDHA, MS4A2, FBXO38, RBBP9, GAL3ST1, TUBA1C, KCND3, DOHH, WDR7, PGM5, KIZ, RBFOX1, CPEB3, ABCB8, NAP1L1, UFM1, NYX, CALHM2,
AKT2, CBL, SUSD5, DOT1L, KIAA1654, SP1, CALCB, OSR2, HECW1, TAS2R10, H2BC17, HSPB6, TRIM52, RPS21, RBMS2, RIT2, DELE1, PCDHGC3, HCN2, PRMT8, KCNA6, CLEC16A, EPHB2, ASMTL-AS1, LILRB4,
NPY6RP, GIT2, RAB6A, THRA, NEUROD6, TNFRSF9, ZNF674, TESPA1, GALR1, PKD2L2, NCAM2, KCNK15, BET1, TNNI3K, PI4K2A, LRRTM4, LGSN, SCARB1, SPG11, GPR173, LGALS13, FAM8A1, ZNF770, SHH, NRIP2,
PPP5C, ELOVL5, AFDN, LOC100507164, ATP2B3, AMPD3, THAP3, SLITRK2, ADORA2B, INPP4A, NOX3, HOXD9, AGBL3, GFRA3, ZMAT4, VENTXP1, CD209, GRIK2, SYCP1, ZNF33B, ZSWIM1, ATG12, ATF7IP, PRKN, PRPS1L1,
AFF3, SIRT5, PHC3, RBMY2FP, TH, HSD3B2, PPP1R37, MSMB, L3MBTL1, PTPRJ, CLCA3P, ALOX15B, TRPC4, HOXA3, PSG3, ADIPOR1, DOK3, TCTN2, COL9A1, MYL4, TADA3, CLEC7A, AK1, TMEM135, PKN2,
WT1-AS, ZNF81, TPGS2, KCNJ10, HRC, TNNI3, NEU3, IGLL1, NCSTN, RAPSN, KIAA0319, PMCHL1, SEPTIN4, ZNF839, RHO, UBA1, CATSPERG, SCN9A, GAB1, AFAP1, FRS3, LRRN2, PIN4, MCF2, TBX10,
LPAR4, PUF60, OR2F2, RSPH6A, NDUFA2, ERCC4, VAMP5, FASTKD2, RAB40AL, ZNF355P, PPP2R5D, IFT54, KRAS, PKD1L1-AS1, PCDHGB5, PITPNM3, PRB4, GLI2, KCNG1, RASGRP2, TREX2, SEMA3B, CNOT4, CEACAM8, H3C12,
TBL1Y, OR7C2, OMP, DNM1, BCAT1, ZNF287, CAMKK2, AANAT, DLGAP2, CDK16, PSMD5, CROCC, PRY, PTPN21, APBA3, TRIP6, NOL10, DPY19L1P1, CLEC4A, GPX5, HSD17B6, ARL15, DNAJC4, SASH3, TLE5,
TRPC5, TMEM259, CCIN, FGF6, FKBP8, ZNF208, PCDHGA1, MAX, TPSG1, USP27X, RYBP, TAF6, CTTN, TMEM267, BCL2, DENND2D, ADAM5, DESI1, FARP2, SORCS3, TRIM5, ROGDI, CAMK1G, CHRM5, PRKAA1

Down-regulated or lower (300):
ZWINT, TNFSF18, RPS13, APEX2, TRIB1, DICER1, AOC4P, ENTPD2, APOC2, USP1, NCAPG2, ZNF222, ST3GAL2, NAGLU, PTPN12, SPAM1, LOC100129648, RFPL1, STK16, RPL32, RPS23, TIMCC, TRIM15, GOLGA2P5, SLCO5A1,
ITSN2, MTMR10, SNAPC4, LRP8, GFPT1, UPF3B, SLC22A8, PPAT, RPL23A, PEX16, UNC119, YTHDF2, SELL, C6orf47, BFSP2, BET1L, PLIN2, SCNN1D, COX11, AIMP2, INSM1, BMP6, ACD, RNF8, SUPT16H,
RERGL, ZMPSTE24, UBAP2, TMEM50A, DSCC1, GHR, FMNL1, BTK, COG4, ZFTA, ZC3H14, ATAD2B, FAM182A, NXT1, RABIF, SLC5A2, SAP30L, TJP2, EBNA1BP2, CUX1, SRP54, RPLP1, RPS2P45, CSRP2, COX7A1,
NUS1P3, CA5B, JRK, DLX6, CHST12, POP1, NBR1, GAN, APC2, RIF1, ALS2CL, RPS24, DUX1, DLEU1, RPL10L, DPM2, PPP1R14B, FOXC2, BUB1, TSC22D2, ROS1, TGFBRAP1, PKDREJ, CLTB, ERVMER34-1,
ADRA1B, EIF3B, PAH, NUP214, KRT83, SFI1, STX18, PSPN, RETREG3, ENTR1, VDR, UGGT1, IL5RA, POLR1G, ZBTB5, ARIH2, TTC12, SCUBE3, NEU2, SPHK2, WDR62, GCNT2, CLIC5, RPS15, FAM106A,
MAPKAPK5, PPIP5K1, SMARCC1, L2HGDH, ABCA8, GSE1, C14ORF56, CCNL1, MAPK11, GKN1, ATP13A2, CDY1, EIF4EBP2, CNOT9, COQ2, ARL8B, GOSR1, RECQL5, MRM2, HMOX2, RBM34, WEE1, UTP18, ATP6V0B, SPTB,
RPS18, ZNF212, MED14, CRYAA, SPDL1, KRT19P2, RPS10, WDCP, PFKFB2, CYTH3, DDX56, HTR6, RGL2, PIK3R4, CER1, EIF4E2, PDE1A, PSMD11, RANBP10, C1orf216, PSEN2, BMI1, GMPS, IQSEC2, MIIP,
ZSCAN12, METAP1, IQSEC1, RALGAPA1, HROB, ZSWIM8, TOR1A, WHRN, PLXNA2, TTC4, CLDN5, DOLPP1, EFCAB11, PARP2, IST1, PIERCE1, FKRP, RRBP1, SSRP1, SON, ESD, USP53, RASA1, OSBPL10, FN1,
EDC3, RPL41, APEH, FAM171A1, MRM1, CDK5RAP1, TEX30, MSH6, ADNP2, EIF3J, ADAM20, ZWILCH, OASL, SARAF, FANCC, SLC19A2, DSP, E2F8, TPCN1, DLX2, DDX19A, SDHB, TAOK2, EXOSC2, ATG4B,
CDK4, ATP1B3, ATMIN, NLGN4X, BLTP2, ABCA5, PPARG, PYHIN1, LOC100288594, DGKZ, E2F1, CDC25A, EEF1A1, HIF1A, MAGEB3, WAC, ZNF443, USP6NL, SLC37A4, SRSF3, MAGEB4, GPD2, PSMC5, ING1, DLG4,
MYOD1, CIAPIN1, ASL, MRC2, PHF2, SNX4, SLC34A1, UNC119B, P3H1, GTF2E1, HMGA1, DAG1, LTN1, MRPS12, PIK3C2B, MYB, BFAR, FAM66D, RTEL1, SS18L1, MRPS34, GAPDH, TVP23B, NAA40, MAP2K4,
KRT8, NUMB, LOC400084, ZDHHC8BP, TMPRSS11E, RPL7A, RPS15A, PTH1R, OR1A1, TMEM184C, SRSF8, CRYBB2P1, FZD4, EPCAM, TP63, RPUSD2, FBXO42, KRT8P12, BICDL1, RPLP0, SSNA1, CCDC93, SMAD9, CCL22, AEN

Gene list: GPR150 knockdown 96h HEPG2
